Organism: Homo sapiens
Source: Enrichr library Proteomics Drug Atlas 2023
Set type: proteins whose abundance changes after treatment with a compound
Resource: https://www.nature.com/articles/s41587-022-01539-0

Up-regulated or higher (143):
RAMAC, TFAP2A, ADGRE2, COX7A2, RABAC1, COMMD3-BMI1, GID4, SDR16C5, COMMD6, TRIM23, GPANK1, CARD8, NRP1, FANCM, ARG2, MT2A, TMTC2, CEP290, NEIL3, ZFPM1, LPIN2, MBOAT2, TIMP2, ANO8, CCNDBP1,
PLA2G12A, SATB2, ATMIN, RASSF8, RBPJL, EIF4EBP2, SYNGAP1, NAB1, GAPDH, COMMD3, NT5E, S100A14, LPCAT1, PPP1R11, PLAU, P4HA1, UBXN2B, WDR47, SEPTIN4, MVB12B, HGH1, ST3GAL1, CIAO2B, FOXO1, ARID3A,
CRY2, RNASET2, SUMO2, DNAH2, ARL5B, KLK7, SNX29, ZNF175, ZNF711, NR1D2, GTF2A1, RBFA, KMT2B, CYP4V2, CPAP, CPA4, MED29, SLC67A1, TMSB10, MAP2K5, GREB1L, UPP1, LAMC2, ITFG2, VIM,
PLEC, TMEM175, SMTN, FOSL1, ADIRF, UBQLN4, NIBAN1, MT1X, CCDC124, LRRC46, RNF145, FBXL17, ZNF557, FAM133A, FAM110C, BRMS1L, COA4, LMAN2, CBFA2T2, ITGB1BP1, B4GAT1, MT1F, BAG4, GRHL1, POLR2J,
PLIN2, PFDN5, TRAF3IP2, LETMD1, ATP5PF, ACTN3, CFAP410, DDX60L, SERPINI1, NEU1, MED12L, KMT2C, SEC22A, CCDC90B, SLC38A12, SH2B3, SEMA4F, PPCDC, RPE, TIMP1, GID8, MGLL, EPHX4, PLAUR, CCDC85B,
MRPL50, CDC42EP2, ATE1, TMUB1, IQSEC2, LENG9, TMEM102, STIM1, PCSK5, NQO2, ZNF513, WNT10B, B4GALT5, FBRSL1, MYH13, ODC1, CCDC73, ZNF490

Down-regulated or lower (149):
- ABCC10 (ATP binding cassette subfamily C member 10)
- ABHD17C (abhydrolase domain containing 17C, depalmitoylase)
- ABHD3 (abhydrolase domain containing 3, phospholipase)
- ACTBL2 (actin beta like 2)
- ADGRF1 (adhesion G protein-coupled receptor F1)
- AFG1L (AFG1 like ATPase)
- AKAP12 (A-kinase anchoring protein 12)
- ANAPC11 (anaphase promoting complex subunit 11)
- APOE (apolipoprotein E)
- ARHGAP28 (Rho GTPase activating protein 28)
- ARL14EPL (ARF like GTPase 14 effector protein like)
- BRSK1 (BR serine/threonine kinase 1)
- CALU (calumenin)
- CAPZB (capping actin protein of muscle Z-line subunit beta)
- CCDC170 (coiled-coil domain containing 170)
- CDC25B (cell division cycle 25B)
- CDK14 (cyclin dependent kinase 14)
- CERK (ceramide kinase)
- COX20 (cytochrome c oxidase assembly factor COX20)
- CTDSPL (CTD small phosphatase like)
- CTNND2 (catenin delta 2)
- CYP24A1 (cytochrome P450 family 24 subfamily A member 1)
- DEF8 (differentially expressed in FDCP 8 homolog)
- DHCR7 (7-dehydrocholesterol reductase)
- DPYSL2 (dihydropyrimidinase like 2)
- DYRK2 (dual specificity tyrosine phosphorylation regulated kinase 2)
- EPB41L5 (erythrocyte membrane protein band 4.1 like 5)
- EPHB3 (EPH receptor B3)
- EPHB4 (EPH receptor B4)
- ETV5 (ETS variant transcription factor 5)
- ETV6 (ETS variant transcription factor 6)
- FAM3C (FAM3 metabolism regulating signaling molecule C)
- FAR1 (fatty acyl-CoA reductase 1)
- FBXO44 (F-box protein 44)
- FDFT1 (farnesyl-diphosphate farnesyltransferase 1)
- FKBP1A (FKBP prolyl isomerase 1A)
- FXN (frataxin)
- GEM (GTP binding protein overexpressed in skeletal muscle)
- GLI4 (GLI family zinc finger 4)
- GLT8D1 (glycosyltransferase 8 domain containing 1)
- GLUL (glutamate-ammonia ligase)
- GOLPH3 (golgi phosphoprotein 3)
- HACD1 (3-hydroxyacyl-CoA dehydratase 1)
- HACE1 (HECT domain and ankyrin repeat containing E3 ubiquitin protein ligase 1)
- HIVEP1 (HIVEP zinc finger 1)
- HMGCR (3-hydroxy-3-methylglutaryl-CoA reductase)
- HMGCS1 (3-hydroxy-3-methylglutaryl-CoA synthase 1)
- HMGN2 (high mobility group nucleosomal binding domain 2)
- HSD17B7 (hydroxysteroid 17-beta dehydrogenase 7)
- IDI1 (isopentenyl-diphosphate delta isomerase 1)
- IER5 (immediate early response 5)
- IRS2 (insulin receptor substrate 2)
- ITGB8 (integrin subunit beta 8)
- JMJD8 (jumonji domain containing 8)
- KIZ (kizuna centrosomal protein)
- LCP1 (lymphocyte cytosolic protein 1)
- LDLR (low density lipoprotein receptor)
- LIPT1 (lipoyltransferase 1)
- LMF1 (lipase maturation factor 1)
- LPIN1 (lipin 1)
- LYST (lysosomal trafficking regulator)
- MAP3K21 (mitogen-activated protein kinase kinase kinase 21)
- MAPKAPK5 (MAPK activated protein kinase 5)
- MARK4 (microtubule affinity regulating kinase 4)
- MED30 (mediator complex subunit 30)
- MEGF6 (multiple EGF like domains 6)
- MEST (mesoderm specific transcript)
- MFSD6 (major facilitator superfamily domain containing 6)
- MICB (MHC class I polypeptide-related sequence B)
- MSMO1 (methylsterol monooxygenase 1)
- MYL3 (myosin light chain 3)
- MYL9 (myosin light chain 9)
- MYO1G (myosin IG)
- MYZAP (myocardial zonula adherens protein)
- NDEL1 (nudE neurodevelopment protein 1 like 1)
- NECTIN1 (nectin cell adhesion molecule 1)
- NHSL1 (NHS like 1)
- PIK3CD (phosphatidylinositol-4,5-bisphosphate 3-kinase catalytic subunit delta)
- PIMREG (PICALM interacting mitotic regulator)
- PKD2 (polycystin 2, transient receptor potential cation channel)
- PLEKHA3 (pleckstrin homology domain containing A3)
- PLEKHG6 (pleckstrin homology and RhoGEF domain containing G6)
- PLPP6 (phospholipid phosphatase 6)
- PLXNB1 (plexin B1)
- PRDM4 (PR/SET domain 4)
- PREX1 (phosphatidylinositol-3,4,5-trisphosphate dependent Rac exchange factor 1)
- PRKCH (protein kinase C eta)
- PRSS8 (serine protease 8)
- PTPN18 (protein tyrosine phosphatase non-receptor type 18)
- RAB20 (RAB20, member RAS oncogene family)
- RASGRP2 (RAS guanyl releasing protein 2)
- REEP1 (receptor accessory protein 1)
- RELT (RELT TNF receptor)
- RHOD (ras homolog family member D)
- RNF4 (ring finger protein 4)
- RNF5 (ring finger protein 5)
- RNFT2 (ring finger protein, transmembrane 2)
- RNPEPL1 (arginyl aminopeptidase like 1)
- RUSC2 (RUN and SH3 domain containing 2)
- SACK1F (scaffolding CK1 anchoring protein F)
- SC5D (sterol-C5-desaturase)
- SCAND1 (SCAN domain containing 1)
- SCD (stearoyl-CoA desaturase)
- SEC14L1 (SEC14 like lipid binding 1)
- SELENOI (selenoprotein I)
- SEMA3B (semaphorin 3B)
- SEMG2 (semenogelin 2)
- SFXN5 (sideroflexin 5)
- SGSH (N-sulfoglucosamine sulfohydrolase)
- SINHCAF (SIN3-HDAC complex associated factor)
- SLC19A2 (solute carrier family 19 member 2)
- SLC1A3 (solute carrier family 1 member 3)
- SLC2A13 (solute carrier family 2 member 13)
- SLC35F2 (solute carrier family 35 member F2)
- SLC38A2 (solute carrier family 38 member 2)
- SLC49A4 (solute carrier family 49 member 4)
- SLC71A2 (solute carrier family 71 member 2)
- SMIM26 (small integral membrane protein 26)
- SORT1 (sortilin 1)
- SPRED2 (sprouty related EVH1 domain containing 2)
- SQLE (squalene epoxidase)
- SREBF2 (sterol regulatory element binding transcription factor 2)
- TECR (trans-2,3-enoyl-CoA reductase)
- TMEM39B (transmembrane protein 39B)
- TMEM51 (transmembrane protein 51)
- TMEM63A (transmembrane protein 63A)
- TNFAIP1 (TNF alpha induced protein 1)
- TNFRSF10D (TNF receptor superfamily member 10d)
- TNFRSF1A (TNF receptor superfamily member 1A)
- TNS3 (tensin 3)
- TOMM7 (translocase of outer mitochondrial membrane 7)
- TP73 (tumor protein p73)
- TPGS2 (tubulin polyglutamylase complex subunit 2)
- TPK1 (thiamin pyrophosphokinase 1)
- TUBB4A (tubulin beta 4A class IVa)
- UBTD2 (ubiquitin domain containing 2)
- USP45 (ubiquitin specific peptidase 45)
- WARS2 (tryptophanyl tRNA synthetase 2, mitochondrial)
- ZBED2 (zinc finger BED-type containing 2)
- ZBED6 (zinc finger BED-type containing 6)
- ZCCHC24 (zinc finger CCHC-type containing 24)
- ZFHX4 (zinc finger homeobox 4)
- ZNF250 (zinc finger protein 250)
- ZNF444 (zinc finger protein 444)
- ZNF451 (zinc finger protein 451)
- ZNF761 (zinc finger protein 761)
- ZNF865 (zinc finger protein 865)
- ZSCAN5A (zinc finger and SCAN domain containing 5A)
- ZSWIM9 (zinc finger SWIM-type containing 9)

Set: T-00127
